Gene list: K562 AVAGACESTAT 10UM 24H
Species: Homo sapiens
Database: Enrichr library Sciplex Drug Perturbation Signatures 2025
Set type: genes differentially expressed after treatment with a drug or compound
Resource: https://jaspar.elixir.no/

Up-regulated or higher (500):
FDPS, RPL26, RPL15, STXBP5, GULP1, RFC5, MUSK, PPM1B, ZNF451, XKR3, PATL1, SEC63, ZNF644, KIF13A, VPS26C, DARS1, MVD, BMPR2, TET3, SLC2A3, PAN3, ZBTB35, MAP4K5, CCT4, OSBPL6,
ACYP2, PPME1, TSLIG1, ACIN1, UBE4B, GMEB1, SMG1, PCMT1, ANK1, LY6E, ATP6V0E1, PPP1R12B, HEATR1, P2RX1, DPY19L3, RPS8, SKA2, PRKAR1B, MICU1, PROSER3, SMAD4, SLC7A11, IP6K1, RPL37A, CDC27,
RRM1, GNB1, PEX14, ZFPM2, SPG7, BMAL2, ACSS2, SET, CNTN5, RPS4X, PPP4R1, SMG7, NR2C2, CD53, SSX2IP, DENND4A, BPTF, TNRC6C, CSMD1, HMBOX1, ZBTB20, USP33, TCF12, ZC3H18, RAB5A,
TAF1, CAVIN1, CWC27, PSME4, TRNT1, HMGCS1, E2F3, RUVBL2, XPO6, ITGA2B, KAT2B, LARS2, TAX1BP1, NR2F2, STAU2, SQSTM1, RIPOR3, ATP13A3, ENO1, NSD3, CR1L, WDR70, N4BP2L2, RBPJ, EIF2AK1,
ZNF207, EMC3, TANGO2, PUM1, NUCB1, RTN3, ESYT2, SLC6A4, TCF25, FAR1, SPECC1, PARD3, RASSF3, USP21, SYMPK, LATS1, PAFAH1B1, TACC1, SDHA, GATAD2B, TRAK2, ACD, ARL15, TFPI, ADGRV1,
GCLC, ERBIN, STAT5A, PPP2CB, MAT2A, AK1, RTN4, ZNF609, PKN2, CYB5R5, ZNF586, KDM2B, KPNB1, ELP2, ZEB2, KDM6A, SPG11, PIAS1, UBE2B, CREBBP, RAB10, MAST4, MAP3K2, ZNF706, LRP6,
KPNA2, MYO1D, PFN1, NCKAP1, GSR, NCOA1, PRPF38B, FAF1, ATAD2B, GGPS1, PLOD1, RNPS1, MPC1, CRTAC1, XRRA1, PSMD4, OXSR1, NOM1, ABCC4, GALK2, CPQ, GNGT1, DHCR7, BRCA1, PURB,
CEP350, PTH2R, DGCR8, NALF1, CDH12, TMEM131, TRAF3, SENP1, NIPBL, FAM193A, VPS41, NUP153, ILRUN, JARID2, KSR1, RPL37, RPS18, PTPRH, LMBRD2, NAALADL2, NFX1, CAP1, RHOBTB1, ADNP, CHCHD3,
ACVR1, NONO, OGA, HSPB1, PITPNB, UBA2, MFSD12, SNUPN, RPS6, RALGAPB, DPM1, USP47, PDIA6, UBE2E3, ATF6, THOC1, PCYOX1, MYH10, EEF1A1, DYRK1A, ELP4, FUS, NIBAN1, DIAPH3, PTBP1,
FAM120B, TMEM87A, BCAS3, ZNF217, DLK1, YIPF2, ROCK2, AGPAT3, RALY, RIC1, TRIM13, VIM, TMEM267, GK5, SPC25, ALG8, HSP90AB1, SMARCC2, AHCY, NKTR, B4GALT5, KDM2A, UBN2, ZFAND3, SLC3A2,
SFMBT2, LYRM4, MYCBP2, GOLGA4, TBC1D23, SYNCRIP, RBM39, SQLE, CDK17, HSPA8, BCOR, DNMT1, GCLM, PCSK6, TUSC3, GATAD2A, CEP192, COX6C, HDLBP, CS, ELOVL6, TRIM33, BCL2L13, KPNA6, MCU,
RSL1D1, COX7A2, TBC1D14, PHC3, CHST11, MARCHF3, SLC25A16, ANKRD23, EZR, ADH5, MACO1, NR6A1, TNIP1, CTPS2, VPS26A, ZCCHC7, DAND5, POGZ, DCUN1D4, MTG2, PPP1R10, EGF, PIP5K1A, KAT6B, ZNF638,
LRRFIP2, RABGAP1L, CDC42SE1, SLC25A12, BRWD1, OSBPL8, SLC6A8, COLGALT2, LBR, ABO, TRPS1, CCDC12, SEM1, MICU2, FBXL13, HNRNPM, HYCC2, XPO1, KHDC4, TTC3, INTS7, SEPTIN6, NCOA2, RAD51B, LMNA,
TASOR, ESF1, EHBP1, HERC2, SOD2, MTIF2, ATL2, PPP6R1, MAP3K5, DCAF10, AGTRAP, TNRC6A, ZNF562, TLK2, PSMB1, STAT5B, PSMD14, MEGF9, ERC1, APRT, GBE1, SLC35E1, SASS6, RANBP9, PLEKHA5,
CDC37, RPL7, ARHGAP11B, ADAM17, SFTPA2, SYCP2, DNAJC1, PHF20, DBF4, SORCS1, RPS12, CRKL, FTL, NBAS, RARS2, ZC3H7B, SSR3, CASS4, SLC22A23, DYNC1I2, BSG, NEDD4L, LTBP1, UBE2H, GIT2,
MAP3K20, PCDHB16, GPATCH8, MAN2A1, EIF3I, BIRC6, KIAA0232, SETD5, RBM4B, NF1, CLINT1, MRPS18B, PSEN1, ACSL3, MANBA, LAMP2, DOCK11, MDC1, NPAT, PRPF8, IGF2BP2, GGH, CDK6, UBAP2, CSPP1,
C2CD2, GOLIM4, DST, NEK2, ORAI2, AHCTF1, DCHS2, TPST2, RPL9, CDC42SE2, VWDE, PPIL4, RICTOR, GPAT3, HSF1, SIMC1, RPLP2, NOL9, TET1, MAVS, XIAP, STAU1, PSMB7, TRRAP, NCAPG2,
FAM13A, BCL2L2-PABPN1, PRKCB, MARCHF5, DHX9, RPS27A, SCMH1, KMT2C, MRPS27, ERCC3, PRKCA, SAMD8, BCL2L1, EML2, ZNF143, CARS2, COP1, SSBP3, SMURF1, ANKS1A, VPS13B, XYLB, PHKB, ZC3H13, SRSF3,
WTAP, ZDHHC14, ITGA5, NCOR1, ATXN7, SREBF2, XRN1, EFL1, ABL1, CHD6, ASH2L, TTC19, SOS1, SPIDR, TARS1, PI4KA, AVL9, AGAP1, CREB1, ADIPOR1, FTH1, DHDDS, ST8SIA6, RBM20, RNF19A,
MAP4K3, ITCH, EHMT1, CENPK, ELF2, TXNDC12, RAPGEF1, RPS28, BTBD2, UBE2D3, H2BC15, TGFB1, INPP4A, KLHL23, DENND6B, ARB2A, GLYR1, DIP2A, SEC31A, ATP2B1, HSPBP1, TTC21B, NAMPT, GABRG3, FANCI

Down-regulated or lower (499):
ANKIB1, GLG1, CRADD, SMC4, CHML, PACS1, RAPGEF2, TP53, CLNS1A, RPLP0, TMEM217, IDE, PTP4A2, TBCE, LRIF1, ASH1L, SERPINA2, DNPEP, ENOSF1, IARS1, ATXN2, NSD1, EXT1, PCNP, PDSS2,
ZNF618, PHIP, OAZ1, IKZF1, PRR11, CBFA2T3, GMPR, R3HDM2, MGA, CAPNS1, TMC6, EIF2B3, CREB3L2, BAZ1B, CLCN3, PPP3CC, ANAPC5, SLC25A21, AGO3, EGFL7, AEBP2, PPM1F, ACTN1, ARID4B, CNST,
TAF2, SSRP1, NVL, TUBB, DOCK2, PPP2R5E, NABP1, HADHB, GGA2, PSMA5, SRRM1, RNASE3, AIG1, SEC14L1, NADK, STK4, SLC25A33, PARP1, MYDGF, FGF13, CAMK2G, PDIA4, LDHA, KIF22, CDK8,
PPP2R2D, TMOD3, ARFGEF1, PHACTR4, MRE11, TRIM4, TRIM28, SIK2, SRPK2, USP34, REV3L, KMT5B, PPP1R9B, CDK19, RFWD3, SRSF10, PDS5B, RBM19, ADAMTS14, RPL10A, FLNA, RSF1, H3-3B, ZC3H3, SORT1,
COG5, BAZ1A, SPRED2, CDC42BPA, TMEM184B, PSMA1, MCAM, LARP1, TIMM17A, TBCA, PKP4, NUCB2, WASF2, BMP2K, KIF14, DLGAP3, VTI1A, TRIM27, QKI, TMEM135, FAM222B, NFE2L2, RHOH, VPS13D, CBL,
SAP130, CDIN1, BLTP2, CFLAR, RPS2, LRP12, DBF4B, FLOT1, SLMAP, AK2, SREBF1, AOPEP, CENPF, CELF2, WWOX, HYCC1, TNIK, VPS29, CCND3, NUP210, RHBDD2, CENPO, ZMYND8, TNPO2, CLASP2,
TRPC1, SMYD3, UBR2, UBE2D2, RELN, TESK2, ZKSCAN1, TYK2, HMGCL, CTNNA1, RRAS2, PARK7, RAB8B, RB1CC1, ZCCHC8, ZNF175, SURF4, PAXBP1, COASY, NEMP1, CDC45, ZBED4, MAP7, SUPT3H, ZCCHC14,
UTP20, SRP72, MAPK6, RHEB, KAZN, SDCCAG8, HERC1, AGO1, TNPO3, SPATS2L, SCN9A, NUP155, CCDC57, AGO2, BAZ2B, MEIS2, ANO10, REST, MRTFA, CHD9, NOL4L, SLC22A4, RESF1, MYL6, MRPS21,
MAPKBP1, TXLNG, POFUT1, GRIN2D, PSPH, LYN, ANK3, ZNF846, TRIM5, DCAF5, GDA, ACTN4, SETD2, HIPK3, TRIM44, APLP2, POLR1A, FYN, CMIP, UPF1, EPC2, LMAN1, TRAP1, PIK3CB, TRAPPC8,
JMJD1C, BRI3BP, RPL30, CSNK1A1, SAPCD2, ERI3, FBXL20, NGLY1, HNRNPU, SHPRH, NMU, LIMA1, NLK, RPS15, ANKRD11, TMEM63A, LCOR, ERMAP, ADCY7, KDM4B, SCAF8, LCORL, SLC35F2, UBE3C, OSTC,
HECTD1, NCR3LG1, NUDCD1, LASP1, BCAT1, TMEM161A, BRD4, DIDO1, SBF2, DPP9, ATXN7L1, FBXO28, SAMSN1, USP3, ELOF1, SENP5, IQCB1, TBPL1, POLK, EPRS1, GAB2, PIP4K2A, GPC5, TBCK, CLTC,
PRRC2C, SSR1, IGF2R, STRBP, DIAPH1, MDN1, PDS5A, RANBP10, ARMC8, ABHD5, SIL1, TOR1AIP2, SLC6A6, EIF5B, ABHD2, RPS6KC1, POTEF, BTBD7, FNDC3B, PDE8A, PDCD11, CEP85L, FBXW11, RHOT1, GLUL,
P4HB, CERT1, ESRRB, ZNF106, ST6GAL1, HSPA4, CREB3L1, MACF1, SUPT20H, GNAQ, CHD8, BICRAL, MYSM1, ZXDC, OSBP, USP24, CCDC88A, SLC38A9, CATSPERB, PPIP5K2, AP3D1, TNFRSF10A, MIDEAS, TRMU, HS2ST1,
CPEB4, ETV6, FNDC3A, HUWE1, HBG2, SERBP1, NPEPPS, ST3GAL3, FRRS1, H2BC8, PTBP2, XRCC5, RHAG, PLCL1, DHX36, NUP107, LONP2, PRKCSH, STIM1, DYNC1LI2, F2RL3, EXOC4, CTSC, QSER1, TIMP1,
EYA3, PICALM, TANK, CALM1, DCAF7, HBS1L, KCNH2, OTUD4, HSP90B1, THOC2, SNRPB, MKI67, CHD4, PIGU, CUX1, RPF2, POU2F1, UTP4, CDK13, MTR, KTN1, LRBA, LRRC61, KYAT1, PHF3,
GPCPD1, DEGS1, GMNN, SEC24A, ZFR, RPRD2, SNRNP70, EIF4G1, NUP160, NAP1L4, SMAP2, KLHDC10, PLCB1, AP2M1, PDXK, ARL8B, MBNL1, ARRB1, PI4KB, RAD54L, CLASP1, NPM1, HSPA4L, MOB1B, PIEZO1,
NRDC, NFXL1, AFG2A, B2M, TAPBP, KIAA1328, CDKAL1, TAOK1, ASPM, TANGO6, VDAC2, HMGA1, WDR27, CENPE, EEA1, EMSY, TM9SF3, ZHX3, RUFY1, SSH2, SCAND3, RAB21, ARHGAP21, CERS6, ALKBH5,
NR3C1, SINHCAF, NFIA, CFAP161, MACC1, IGF2BP1, TBC1D8, HP1BP3, ADGRB3, GTF2IRD1, SIPA1L3, NFATC3, TIAM2, CPED1, SACK1A, LSM2, PTPN7, ASAP1, WNK1, ZFAND6, KCNQ5, NCOA3, UFD1, ATRX, AGPAT4,
PPP1R21, ABCA7, SESN1, TFDP2, RAN, LSM12, LSG1, TCF3, EIF4G3, LAPTM4B, ATP6V0A1, ABL2, HOMER1, ARID2, CIZ1, DAPK1, FOXK2, MFHAS1, MBOAT7, RABEPK, GFOD2, GSE1, ACBD3, AKAP11, RERE,
YES1, ABHD3, RBM26, PSMC2, SLC38A1, EXOSC1, RPRD1A, SERF2, RNF214, APOE, SEPTIN11, NFAT5, LIMS1, CCNY, SIK3, UBA6, RAC2, ABCF1, MFN2, MARK3, CEMIP2, GNPDA1, RNF130, PHTF2
